# LJP006 LNCAP 3H-KIN001-043-10

Organism: Homo sapiens
Source: Enrichr library LINCS L1000 Chem Pert
Set type: genes differentially expressed after treatment with a drug or compound
Resource: https://clue.io/

Up-regulated or higher (31):
- AFP (alpha fetoprotein)
- AMIGO2 (adhesion molecule with Ig like domain 2)
- BHLHE40 (basic helix-loop-helix family member e40)
- CHAC1 (ChaC glutathione specific gamma-glutamylcyclotransferase 1)
- CHRDL1 (chordin like 1)
- CLCA1 (chloride channel accessory 1)
- COL3A1 (collagen type III alpha 1 chain)
- CTSK (cathepsin K)
- CXCL8 (C-X-C motif chemokine ligand 8)
- DDIT4 (DNA damage inducible transcript 4)
- FCGBP (Fc gamma binding protein)
- FEZ2 (fasciculation and elongation protein zeta 2)
- ITM2A (integral membrane protein 2A)
- LAMA3 (laminin subunit alpha 3)
- MAGEA3 (MAGE family member A3)
- MAGEA6 (MAGE family member A6)
- MLF1 (myeloid leukemia factor 1)
- MUC4 (mucin 4, cell surface associated)
- MYO5C (myosin VC)
- NEAT1 (nuclear paraspeckle assembly transcript 1)
- PCOLCE (procollagen C-endopeptidase enhancer)
- PEG3 (paternally expressed 3)
- PRSS21 (serine protease 21)
- RAMP1 (receptor activity modifying protein 1)
- SERPINA1 (serpin family A member 1)
- SERPINA3 (serpin family A member 3)
- SERPINF1 (serpin family F member 1)
- STC2 (stanniocalcin 2)
- SULT1A1 (sulfotransferase family 1A member 1)
- TIPARP (TCDD inducible poly(ADP-ribose) polymerase)
- TSPAN8 (tetraspanin 8)

Down-regulated or lower (43):
- ACSL1 (acyl-CoA synthetase long chain family member 1)
- ADGRL2 (adhesion G protein-coupled receptor L2)
- ADM (adrenomedullin)
- ADRB2 (adrenoceptor beta 2)
- APP (amyloid beta precursor protein)
- AQP3 (aquaporin 3 (Gill blood group))
- ARID5B (AT-rich interaction domain 5B)
- AUTS2 (activator of transcription and developmental regulator AUTS2)
- AZGP1 (alpha-2-glycoprotein 1, zinc-binding)
- BAMBI (BMP and activin membrane bound inhibitor)
- CADM1 (cell adhesion molecule 1)
- CDC25A (cell division cycle 25A)
- CDC25B (cell division cycle 25B)
- CDC42EP3 (CDC42 effector protein 3)
- CDK5R1 (cyclin dependent kinase 5 regulatory subunit 1)
- CEMIP2 (cell migration inducing hyaluronidase 2)
- DEGS1 (delta 4-desaturase, sphingolipid 1)
- DNAJB1 (DnaJ heat shock protein family (Hsp40) member B1)
- FLRT3 (fibronectin leucine rich transmembrane protein 3)
- FOLH1 (folate hydrolase 1)
- FRY (FRY microtubule binding protein)
- GATA3 (GATA binding protein 3)
- HEY1 (hes related family bHLH transcription factor with YRPW motif 1)
- HOXB6 (homeobox B6)
- KLHL9 (kelch like family member 9)
- LAMP5 (lysosome associated membrane protein 5)
- LRIG1 (leucine rich repeats and immunoglobulin like domains 1)
- MAP7 (microtubule associated protein 7)
- MEIS2 (Meis homeobox 2)
- MT1HL1 (metallothionein 1H like 1)
- MT1X (metallothionein 1X)
- MT2A (metallothionein 2A)
- MYC (MYC proto-oncogene, bHLH transcription factor)
- NECTIN3 (nectin cell adhesion molecule 3)
- PBX1 (PBX homeobox 1)
- PLIN2 (perilipin 2)
- PRPF4 (pre-mRNA splicing tri-snRNP complex factor PRPF4)
- SERPINI1 (serpin family I member 1)
- SLC31A2 (solute carrier family 31 member 2)
- SMAD3 (SMAD family member 3)
- SNAP25 (synaptosome associated protein 25)
- TARP (TCR gamma alternate reading frame protein)
- TMSB15A (thymosin beta 15A)
